triphenylphosphine-oxide
Homo sapiens, Harmonizome dataset LINCS L1000 CMAP Chemical Perturbation Consensus Signatures

Set type: small molecule perturbation
Association: gene-small molecule associations by differential expression of gene following small molecule perturbation
Measurement: gene expression by L1000 assay

Increased expression (1):
- SNAP25 (synaptosome associated protein 25)
